# Profile Colon Rodentium Infection GSE49109 1

Organism: Mus musculus
Source: Enrichr library RNAseq Automatic GEO Signatures Mouse
Set type: genes differentially expressed between conditions of a GEO RNA-seq study

Up-regulated or higher (250):
Itgb3, Pla2r1, Samd14, Gpr162, Dnajb4, Fgf7, Sv2b, Ski, Vash1, Rhoj, Lrrc8c, Igkv5-48, Kdr, Phf2, Dysf, Arhgap28, Gjc2, Ablim3, Obsl1, Crip2, Ddah2, Bmp4, Ggt7, Nos3, Srpk3,
Fbn2, LHFP, Ccdc3, Nfatc4, Dtx3, Tenm3, Lmo3, Il1rl1, Stk32a, Lrrn2, Bcam, Zmat3, Dennd5a, Htra1, Armcx2, Pde7b, Col5a3, Fgf10, Zfand2a, Syt13, Usp13, Syne1, Col16a1, Col27a1, Ighv10-3,
Pcdh12, Col4a6, Spon2, Sod3, Lama1, Col6a3, Ptbp2, Pcdh7, Prickle2, Amigo1, Col12a1, Arhgap23, Cdh5, Angptl2, Cdh11, Adgrl1, Npr2, Nacad, Rtl8a, Chrnb1, Prickle1, Dennd2a, Ighv7-3, Armcx4, Dchs1,
Bmp6, Pitpnm2, Gpr176, Selenon, Pde1a, Bmp1, Aspn, Nfatc1, Hdx, Rtl8b, Col18a1, Fgfr1, Fkbp10, Tlcd3b, Eng, Cxcl14, Vcan, Fat4, Musk, Arhgap6, Gdf11, Sdk1, Pcolce, Calcb, Tenm4,
Fbln5, Chst1, Emid1, Iglv1, Kcp, Dpysl3, Bmp5, Tshz3, Galnt16, Neurl1a, Emilin1, Rerg, Gpr153, Nes, Pknox2, Ltbp3, Col5a1, Heyl, Dnaaf9, Ighv6-6, Kcnj10, Prkar1b, Dab2, Tafa5, Rin3,
Plod2, Ccn4, Dlg4, Rem1, Jam2, Mmp11, Olfml2a, Zdhhc8, Irf4, Vgf, Man2a2, Cuedc1, Trib2, Adamts4, Cdr2, Mtss2, Podn, Zbtb16, Nr4a3, Ror2, Parvb, Nrn1, Nat14, Pxdn, Derl3,
AI606181, Vtn, Cped1, Rgs6, Gdnf, Kif26a, Qki, Flt1, Ppp1r10, Cbarp, Pde4b, Col15a1, Lix1l, Epdr1, Arhgef6, Loxl3, Serpinh1, Rcn3, Cacng7, Slitrk6, Tram2, Nlgn2, Gpc1, Pdpn, Loxl2,
Ptgs2, Kirrel1, Syde1, Shc4, Ilk, Fam20a, Scarf2, Dclk2, Ighv7-4, Tmem119, Cdh13, Armcx1, Radil, Notch3, Dusp3, Camkk2, Scube3, Twsg1, Armcx6, Lrp3, Adamts10, Cpxm2, Gpr4, Ednra, Rusc2,
Dlc1, Bean1, Igkv9-124, P3h3, Ctsk, Itpkb, Gask1b, Cplx2, Pcdh17, Stc1, Ehd2, Cacna1g, Clip3, Slc8a3, Ighv1-42, Mrc2, Otud1, Srpx2, C1qtnf2, Zbtb46, Daam2, Slc4a3, Ssc5d, Antxr1, Ncam1,
Fndc4, Atn1, Tnfrsf17, Ptprb, Inhbb, Cspg4, Camkk1, Mn1, Robo3, Insyn1, P3h2, Adgra2, Casq2, Adamts7, Fam110b, Syngap1, Fxyd2, Tspan9, Fscn1, Ttc28, Sobp, Gli2, Mzb1, Fzd9, Fgf2

Down-regulated or lower (250):
Cmpk2, Ifit3b, Ifi44, Zap70, Rps25, Nlrc3, H2-Q6, Carinh, Tax1bp1, Uaca, Gm7808, Cd27, Qars1, Rnaset2b, Slfn1, Atp6v1b2, Tra2a, Stt3a, Asnsd1, Foxred1, Adar, Ogfr, Lck, Sh2d2a, Dnajc22,
Gm43802, Ifi47, Cd226, Pdcd6, Rab19, Polr2g, Irgm2, Nmi, Gm4332, Xdh, Lgals9, Slc5a1, Gm2546, Gzma, Rps12-ps5, Skap1, Shtn1, Lsm12, Slc39a4, Gm8741, Psma4, Nkg7, Trim14, Ptbp3, RP24-447D19.3,
Ik, Mcmdc2, Gm6750, Oas3, Gm5529, Itk, Tpt1-ps4, Dtx3l, Rwdd2b, Nampt, H2-T22, Uhmk1, Yme1l1, H2-Ab1, Phf11b, Gm12286, Stt3b, Ano9, Helz2, Atp6-ps, Gm12643, Gm14760, Lat, Gm10313, Gm13292,
Rps27a-ps3, Zfp125, Parp14, Gm5944, H2-Aa, Denr, Spn, Usp18, Ctsz, Rmdn3, Dnajc7, Cd160, Tlr3, Insl6, Smc1a, Ifi35, Psmb8, Ctsb, Lypd8, Copb2, Cst7, Bbip1, Sugt1, Gm10293, Treml6,
Casp3, Osbpl9, Trim21, Irgm1, Cyld, Psmb9, Cd200r3, Gm7293, Gm28661, B2m, Gbp3, Naip6, Gm14017, Gapdh-ps14, Arl6ip1, AIM1, Gzmb, Uba7, Ctsw, H2-Q7, Trim26, Gchfr, Exoc1, Mgam2-ps, Stat2,
Coq5, Rab7, Ifih1, Gm5431, Trbc2, Gapdhrt, Bin3, Phf11d, Stat1, Fasl, Rnf31, Cep89, Tbx21, Gvin2, H2-D1, Zbp1, Ccl5, Gm4929, Rpl39-ps1, Fas, Tnfrsf14, Tbc1d30, Ralgapa2, Tap1, Tpr,
Arel1, Plgrkt, 9030624G23Rik, Rpl23a-ps3, Gm6210, Nipal2, Gm6767, Pdk1, Irf1, Ssu72, Taco1, H2-T24, Gm9658, Cutc, Gm7887, Acsbg1, Gm13456, Cd3d, H2-T23, Mx2, Gbp8, Igtp, Gm10288, H2-K1, Epsti1,
Cd3g, Rpl7a-ps5, Gm10221, Uggt1, Got1, Chdh, Sppl2a, Oasl2, Ifi206, Ccdc167, Gm6170, Rnf128, Nfyb, Gm28438, Ddit4, Mdh1, Cog4, Scfd1, Ptprd, Eif3m, Cd5, Znfx1, Btnl2, Rpsa-ps11, Lamp2,
Sclt1, Gm9574, Rnf115, Srp72, Gbp6, Erap1, Polr2k, Zfp991, Cd274, Fgfbp1, Gm10481, Gm6548, Psme2, H2-Q4, Snx2, Mlkl, Rasgrp1, Tgds, Krtcap3, Or2v1, Saraf, Gm4691, Zc3hav1, Cmtr1, Jakmip1,
Rnf213, Dars2, Cxcr6, Parp9, Ints4, Tapbpl, Trac, Ccr4, Trafd1, Inpp1, Eif3e, Plaat3, Cd8a, Zfp993, Dkk1, Tpt1-ps3, Ift22, Pigf, Btnl4, Gm5869, Lgals3bp, Gcc2, Parp11, Pipox, Xaf1

Study: GSE49109
